# AF-28-FX20_1uM

Organism: Homo sapiens
Source: Harmonizome dataset NIBR DRUG-seq U2OS MoA Box Gene Expression Profiles
Set type: drug perturbation
Association: gene-drug perturbation associations by differential expression of gene following drug perturbation
Measurement: gene expression by RNA-seq

Dose=1uM, Probenecid, TRPV2 (Vanilloid VR2 Receptor) Agonists;MRP-1 Inhibitors targeting ABCC1, SLC22A6, TRPV2 (Novartis, 4911)

Increased expression (17):
- RPSA (ribosomal protein SA)
- RPL28 (ribosomal protein L28)
- MICALL1 (MICAL like 1)
- FAU (FAU ubiquitin like and ribosomal protein S30 fusion)
- RPS15 (ribosomal protein S15)
- PRAF2 (PRA1 domain family member 2)
- FBXW5 (F-box and WD repeat domain containing 5)
- C19orf33 (chromosome 19 open reading frame 33)
- OLFML3 (olfactomedin like 3)
- ROMO1 (reactive oxygen species modulator 1)
- POLR2L (RNA polymerase II, I and III subunit L)
- ATP5ME (ATP synthase membrane subunit e)
- ELOB (elongin B)
- RPS5 (ribosomal protein S5)
- UPP1 (uridine phosphorylase 1)
- SNRPD2 (small nuclear ribonucleoprotein D2 polypeptide)
- CHURC1-FNTB (CHURC1-FNTB readthrough)

Decreased expression (7):
CHST3, PRCC, ZNF668, HMGB3, FHL2, PPM1G, GNPNAT1

Link: https://pubchem.ncbi.nlm.nih.gov/compound/4911
